# AKR7A2

Organism: Homo sapiens
Source: CM4AI KOLF21J CRISPRi Gene Perturbation Atlas, Harmonizome

Up-regulated genes (214):
ABCA4, ABHD15, ADAM22, ADAP1, ADGRE5, ADGRG3, AKR1C2, ANGPTL5, APOBEC3H, AQP7, ARHGDIB, ASAH2, ATMIN, AVP, BTNL9, C11orf96, C3orf85, C5orf58, C7orf57, CAPN14, CARD9, CCDC69, CCDC8, CD247, CD5,
CD86, CD8B, CDC50A, CDH26, CENPL, CFAP74, CH25H, CHAD, CHRM4, CLEC4D, COL22A1, CRYBA4, CSAG1, CTSS, CYP2C19, CYP3A4, CYS1, DACT3, DAP, DEFB134, DENND2A, DEPP1, DOK6, DPEP1, DRC5,
DTHD1, DYM, EDN2, EFCAB9, EFCC1, EGR2, EIF3CL, ETV2, FAM177B, FAM186B, FAM90A11, FOXP3, FZD1, GASK1B, GATA6, GBP4, GFAP, GJB5, GJD2, GLCE, GLYATL1B, GMIP, GNG10, GNPDA2, GPM6A,
GPR20, GPR61, GPR75, GPRASP3, GPX3, GRIA2, GRXCR2, GUCY2D, H3C13, HAUS6, HBA2, HCST, HEY1, HMX1, HOXB1, ICAM2, IFITM5, IL22RA1, ISLR2, ITGAM, KCNA1, KCNJ4, KCNS1, KCNV1, KLHL1,
KLHL34, KLHL35, L3MBTL1, LAMP3, LCN15, LIPH, LITAFD, LMX1B, LRRC4C, LTB, MAB21L2, MAPK4, MARCHF11, MCOLN3, MFAP5, MISP, MMD, MMP20, MPHOSPH9, MST1R, MT4, MYH4, MYH9, NDUFA11, NECTIN4,
NFE2, NHLRC4, NHSL1, NKPD1, NLRP3, NOTO, NR0B1, NTRK2, NUCLEOLIN, NWD2, ODF4, OR10A2, OR1L8, OR2AG2, OR52E5, OXNAD1, PBOV1, PCDHGA2, PCDHGC4, PGA5, PGAM2, PMIS2, PNLIPRP3, POU2F1, PRB1,
PRH2, PROC, PROK1, PRTN3, PSAPL1, PSKH2, PSORS1C1, PTGES2, RAG2, RASD1, RASL11A, RNASE1, RNASE2, RNF148, RPH3AL, RUFY2, S100Z, SCML1, SGCA, SIDT1, SIGLEC7, SLC22A1, SLC2A10, SLC35F5, SMG6,
SMIM22, SMOX, SNX15, SOAT2, SORBS1, SPATA31H1, SPATA32, SPG21, SPINK9, STAP1, STK32A, STX11, SUZ12, SYCP2, TCEA3, TDRD15, TERF2IP, TFPI, THSD7B, TMEM238L, TMEM271, TMEM44, TNFRSF13B, TOR3A, TRABD2A,
TRPM7, TRUB2, TSGA13, TTLL10, TUBB6, TUBGCP4, UNC13C, UQCRC1, UTP11, VMAC, WNK4, ZFX, ZNF436, ZNF521
